Set: CRCGN012_HEPG2_24H:G20
Species: Homo sapiens
Database: Harmonizome dataset Carcinogenome Chemical Perturbation Carcinogenicity Signatures
Description: endosulfan 20.0 um perturbation at 24 h in HEPG2 (Carcinogenome)
Set type: small molecule perturbation
Association: gene-small molecule perturbation associations by differential expression of gene following small molecule perturbation
Measurement: gene expression by L1000 assay

Increased expression (36):
- LCN2 (lipocalin 2)
- TIAM1 (TIAM Rac1 associated GEF 1)
- MOK (MOK protein kinase)
- CYCS (cytochrome c, somatic)
- C2CD2 (C2 calcium dependent domain containing 2)
- ABCC5 (ATP binding cassette subfamily C member 5)
- PRKCH (protein kinase C eta)
- MNAT1 (MNAT1 component of CDK activating kinase)
- ADRB2 (adrenoceptor beta 2)
- DRAP1 (DR1 associated protein 1)
- INPP4B (inositol polyphosphate-4-phosphatase type II B)
- RPL39L (ribosomal protein L39 like)
- MAPKAPK5 (MAPK activated protein kinase 5)
- HERC6 (HECT and RLD domain containing E3 ubiquitin protein ligase family member 6)
- ST3GAL5 (ST3 beta-galactoside alpha-2,3-sialyltransferase 5)
- UBQLN2 (ubiquilin 2)
- IDE (insulin degrading enzyme)
- VGLL4 (vestigial like family member 4)
- CSK (C-terminal Src kinase)
- E2F2 (E2F transcription factor 2)
- NOTCH1 (notch receptor 1)
- NUDT9 (nudix hydrolase 9)
- ZFP36 (ZFP36 zinc finger CCCH-type)
- INTS3 (integrator complex subunit 3)
- DYNLT3 (dynein light chain Tctex-type 3)
- HOXA10 (homeobox A10)
- SMARCD2 (SWI/SNF related BAF chromatin remodeling complex subunit D2)
- IKZF1 (IKAROS family zinc finger 1)
- CCL2 (C-C motif chemokine ligand 2)
- ANO1 (anoctamin 1)
- LOC122526780 (uncharacterized LOC122526780)
- MELK (maternal embryonic leucine zipper kinase)
- FZD7 (frizzled class receptor 7)
- EDEM1 (ER degradation enhancing alpha-mannosidase like protein 1)
- COPS7A (COP9 signalosome subunit 7A)
- INPP1 (inositol polyphosphate-1-phosphatase)

Decreased expression (29):
- MAP7 (microtubule associated protein 7)
- ISOC1 (isochorismatase domain containing 1)
- GTPBP8 (GTP binding protein 8)
- CCNB1 (cyclin B1)
- LDHD (lactate dehydrogenase D)
- HSD17B11 (hydroxysteroid 17-beta dehydrogenase 11)
- CDC25B (cell division cycle 25B)
- GDF15 (growth differentiation factor 15)
- TARBP1 (tRNA guanosine 2 -O-methyltransferase TARBP1)
- ADI1 (acireductone dioxygenase 1)
- HMGCR (3-hydroxy-3-methylglutaryl-CoA reductase)
- TRIB3 (tribbles pseudokinase 3)
- NR2F6 (nuclear receptor subfamily 2 group F member 6)
- CD320 (CD320 molecule)
- TLCD3A (TLC domain containing 3A)
- ITFG1 (integrin alpha FG-GAP repeat containing 1)
- HERPUD1 (homocysteine inducible ER protein with ubiquitin like domain 1)
- ZMIZ1 (zinc finger MIZ-type containing 1)
- WASHC4 (WASH complex subunit 4)
- ST6GALNAC2 (ST6 N-acetylgalactosaminide alpha-2,6-sialyltransferase 2)
- GNAS (GNAS complex locus)
- MEST (mesoderm specific transcript)
- NFKBIA (NFKB inhibitor alpha)
- SNX11 (sorting nexin 11)
- DNAJB6 (DnaJ heat shock protein family (Hsp40) member B6)
- HMGCS1 (3-hydroxy-3-methylglutaryl-CoA synthase 1)
- HMG20B (high mobility group 20B)
- TCTN1 (tectonic family member 1)
- PKIG (cAMP-dependent protein kinase inhibitor gamma)
